A549 VANDETANIB 10NM 24H
Homo sapiens, Enrichr library Sciplex Drug Perturbation Signatures 2025

Set type: genes differentially expressed after treatment with a drug or compound
Resource: https://jaspar.elixir.no/

Up-regulated or higher (499):
FBXO30, RPL27A, EIF3I, XRCC5, TMEM181, NUP155, TRIM44, CLSPN, PTPN11, TRIT1, UBE2G2, LRCH1, SMYD3, CHCHD3, UBR4, AP2S1, PERP, RTTN, ELP4, SLF2, SLC25A15, DOCK4, GPC1, FANCA, PSMD11,
NR5A2, ARHGAP21, NONO, TNS3, PFN1, EIF4G2, ZNF148, SYTL2, NSMCE2, PLXNB2, SDK2, LGMN, FBXW7, GLIS3, RPLP1, DYNC1H1, STIL, VPS29, MAP4K4, LSG1, LUZP1, NUP210, SFT2D2, IGF2R, RPL38,
LARP4B, LSM14A, RPS2, CDK5RAP2, OSBPL10, DNAJC1, PHC3, PLSCR4, EPHX1, LDLR, PTGES2, FAR1, KRT18, CDK6, VCP, ECH1, DIDO1, PRELID2, EHBP1L1, RPL7, S100A10, TYW1, USP9X, CFAP44, TXN2,
CST1, LARP4, MUSK, PTP4A1, SLC30A7, IL13RA1, NSF, DNM1L, SURF4, FGD4, KIF18A, NUP62, RPN2, SERPINB6, ADAM10, DSG2, CACNA2D1, ATF6, MMGT1, GSTP1, KLHL23, PSMC4, SYT17, PPP3CA, BAZ2B,
KIRREL3, EPRS1, KTN1, BRD1, ARHGAP35, DPYSL2, GABRA5, ACACA, MGME1, FNDC3B, GRB10, VAV2, GTF2H1, VMP1, RPL10A, ATP5MC2, GAPDH, HMGCS1, SH2D4A, ERCC8, LIN52, DIP2B, GPATCH4, USP7, DCAF12,
EIF4G3, IFNAR1, SSRP1, VEZT, MAP7D1, KLHL5, AFAP1, CLU, ANKRD23, SSR4, SLC25A43, ZFAND5, MSH3, RCCD1, B4GALT5, PSMD2, TRRAP, ADNP, PHF3, DBF4B, PABPC1, DNAJC5, USP14, NCAPD2, MAP7,
SCAF4, TRAPPC12, CHN1, TMTC2, AKR1C1, ANXA1, DLG1, WDR70, CBX5, LCMT1, ZNF217, TXNRD1, SPTBN1, MKI67, TMEM131, KIF13B, MAVS, ITPK1, CHST11, MLEC, RPS21, PGRMC2, VOPP1, ANKMY2, HNRNPAB,
HIVEP1, STX8, PLEKHA6, RNGTT, RTN4, MCM5, ASCC3, TOP2A, MRPS34, IQGAP2, CEP120, TACC2, SSR2, PTMA, DCAF17, LRP1B, TBL1XR1, GRIN2B, NUMA1, RAB7A, DPY19L1, RBM47, ANXA2, BCLAF1, POLA1,
SCAPER, AVEN, CCND1, TUBB4B, SRGAP2, EFNA5, OGDH, GRAMD1B, PPP6R3, TM4SF1, LIMS1, MDM2, UBAP2L, UCK2, PSD3, MCM6, SYNCRIP, SLMAP, RBMX, SEPTIN7, TEAD1, PRKCSH, DDX6, COXFA4, MAP4K3,
COL5A2, BAZ1B, CCDC137, CLSTN1, SELENOS, DAZAP1, CTNNA1, ABTB3, PHGDH, CPNE4, HCFC1, ASTN2, TMEM135, BCL2L1, TACC1, GGA2, HACD3, CCZ1B, PUM3, LRRFIP1, EBF1, ANKLE2, UGDH, ACLY, VPS35,
ARHGAP11B, ABCC1, SLC38A1, ATAD2, PDGFD, SOAT1, PIEZO1, PRIM2, RNF216, LDHA, IWS1, ECPAS, CEACAM6, CPAP, TIMP1, TMEM41B, LONP2, SHTN1, RPL29, CDC27, BNIP2, ECE1, RASAL2, ZNF281, GNPTAB,
DGKD, LRP6, SMARCAD1, TTC23, SEC62, MYO9B, HSPD1, LIN9, PIP4K2A, GALM, SHKBP1, ATXN2, SPC24, RPL6, MAML3, USP32, CELF1, PRRC2C, CALU, LARGE1, SF3B1, PPME1, KPNA4, KIF20B, SLC7A11,
ABCC4, KDELR1, SNRPB, RERE, CCNY, NSD1, BAIAP2L1, DDX46, FAM120A, MMS19, ELL2, CLASP1, MANF, DOCK10, AKAP10, MBD5, RPS8, TGIF1, THADA, PBX3, ALDH3A1, NEDD1, CADM2, PA2G4, MTMR3,
TCF12, HSP90B1, HSPA5, LUC7L3, RAD51B, SYT1, INPP4B, ECHS1, ANKMY1, PRPF40A, HDLBP, MBNL1, CDK8, SUPT16H, TM4SF20, SEPTIN10, DIS3L, SCD, GCLM, PHACTR4, SLC25A21, SMC3, ACTN4, PRKDC, HEATR1,
RPLP0, CAMK2D, CST3, SNX29, PTBP2, FAF1, UNC13B, AVL9, MCCC1, CCDC12, NDUFB9, ATP2B1, WDFY3, FGD6, XRCC6, MED13L, NOL8, GLI2, PCLAF, RBM25, RBMS1, HNRNPUL1, FUS, SLC12A2, MBTPS1,
ITGAV, SRFBP1, ACTR3, TUBA1B, ANKRD11, RAB10, NUP107, TMPO, FLNB, HAGH, CNTN1, UQCR11, BRCA1, ASPM, PAWR, BLM, HSP90AA1, RPL19, DHX9, BUB1B, BRIP1, NEBL, TLN1, ARHGAP29, MBNL2,
CYFIP1, CAVIN1, PSMD5, MICU2, RND3, SLC41A2, AGO3, RPS27L, PSMD1, COL4A4, MORC4, TET3, RABL6, UBR3, ZNF644, GPS1, ADIPOR2, CHLSN, SLC23A1, ENO1, DCLK2, SLC44A1, TPT1, MLF2, IQGAP1,
LIN54, NLGN4Y, RPL39, ERP44, AKR1C2, SAFB, CDC73, NFE2L2, CCDC138, AGFG1, NOLC1, AGGF1, P4HB, MGRN1, ANKRD10, PPP1R9B, SERBP1, GSPT1, SLC6A6, ANKRD17, ID1, CNOT10, ZNF121, MAP2K1, CRLS1,
NEMF, PLOD2, NRIP1, SETD2, PDZD8, HNRNPU, SYNE2, NAP1L1, CD151, COMMD10, SIK3, CCDC150, NFIA, PKM, INTS10, CEP57, TPX2, ZNF106, KDM2A, RREB1, CCDC6, IGF2BP3, FBXO21, ACTN1, IMMT,
SNX2, PDS5B, KRT8, HNRNPD, UNK, VPS13A, HADHA, CCNI, ATP13A3, TK1, ABLIM1, WDR11, KANSL1, MAP4, SLC7A7, KPNA6, COA1, GPX2, UBE2G1, SNF8, DAND5, PSME4, WASL, KPNA1

Down-regulated or lower (500):
GPCPD1, SYNRG, SUMF1, PDK4, EIF3K, ZFAND6, PLEKHH2, GNB5, NINL, NEDD9, FAM193B, PIR, LIMD1, HNRNPC, SIPA1L3, LOC112694756, LPGAT1, CREB3L2, DENND5B, WWC1, LHFPL2, DHRS3, GRAMD1A, KDM5C, E2F3,
ENOSF1, RPN1, STOX2, ROBO1, USP34, KMT5B, KLF5, VPS35L, FBXO22, SLC45A4, TRERF1, MUC5AC, NUCKS1, SLA2, PCNX4, GGA3, FHIT, TFAP2A, ACADVL, SQSTM1, MICAL2, LRP11, SMC6, THSD4, HIP1,
KDM5B, ZBTB38, RPS6KB1, ARFGEF2, ATP5MF, FMNL2, FNDC3A, EML4, CD44, KLF12, BSG, TGFB1, FBXL18, MLPH, HERC1, KDM5A, CNOT4, UBP1, PTBP3, ITGB4, ARMH3, SRPK2, NUCB1, DENND1A, LARP1B,
CTBP2, MYO5C, CHPT1, TP53, KAT6B, USO1, RAD23B, METTL16, JPT1, TUBB, ZNF721, CLDN2, BMPR1B, IGFBP4, PAPPA, USP24, EPS15, CASTOR2, SPATA6L, LASP1, RABGAP1, ANXA4, NT5DC1, THSD7A, RICTOR,
UBE2N, MSRB3, RPS11, CABLES1, KDM6A, FILIP1, SPG7, PPIG, HGSNAT, NCOR1, CDR2, HERC4, HIPK3, CSPP1, ERGIC1, LAMP2, AHNAK, DENND4A, HSPB1, TNRC18, TBK1, BMPR2, ANKIB1, UQCRC2, BLTP2,
PER2, CYB5B, MGLL, CHORDC1, ZNF652, ABCC2, PDE8A, FBXL20, PRPF8, OPHN1, DBT, LRIF1, PCSK6, PLAUR, LITAF, GATAD2B, PLS3, MTCL1, SDCCAG8, NFAT5, SERINC5, SUZ12, AP1G1, ERBB3, GALNT10,
ZER1, EVI5, PPA2, RC3H1, GPBP1, CTPS2, PTPN4, VKORC1L1, AGR2, FBXL17, MYO5A, MYO18A, GMDS, EXT1, ZMYM2, SKIL, RACK1, NRP1, ANAPC5, ACIN1, TPM4, NSRP1, MTHFD1L, PDE4B, AREL1,
LTBP4, DCAF7, SRSF4, CNTNAP3B, LPP, AKAP12, TRAK1, LAPTM4B, PDE10A, CFH, SPPL2A, PDSS2, KYNU, CDC50A, PPP6R1, SLC7A6, YWHAQ, LMNA, COG4, HLCS, NOSTRIN, MKLN1, UBE3C, TMEM165, VIM,
SAMD4B, PPHLN1, HEATR5A, PRKRA, TBC1D8, SUMO2, SLC39A14, OS9, PPP1R21, RPTOR, PIK3C2A, HDGFL3, MFF, TNFRSF1A, TAOK1, BRAF, MSI2, PLPBP, NRCAM, ABCC3, MTDH, CSNK2A2, KPNB1, PCM1, RAP1GDS1,
PPIA, STRBP, SEMA3C, GBE1, MAPK1IP1L, ALG8, DYNC2I1, RPRD2, RDX, GCNT2, BCAS1, VTI1A, CLCN7, FGG, BTBD9, WWOX, MLLT3, CHKA, SREBF2, SHANK2, WIPF2, PON2, STAT3, RIC1, ANK3,
CSTPP1, PCYOX1, LARP1, MINDY2, VAPA, CDC42BPB, ABL2, YWHAG, SLC4A7, PIKFYVE, IRS2, WWP1, AKR1C3, RHPN2, CTTN, SMIM14, PARD3B, EHMT1, RANBP10, ACAP2, NRBP1, TC2N, PPM1H, CAPZB, CDK19,
SNRPD2, NKTR, PTK2, SLC25A37, IARS1, ARHGAP26, LRRC23, AHCYL2, ESYT2, NUP88, DNASE1, GPATCH8, SPPL3, URB1, TCF25, SBNO1, CUL1, ARIH1, YEATS2, ADAR, EPS15L1, OSBPL9, COPA, LIMCH1, DIAPH2,
GOLGA4, PARD3, HERC2, ATAD2B, HSPG2, GNG5, USP53, SMC1A, NCOA6, LPCAT3, TFPI, PDIA4, SMARCA4, GRB2, ACTR2, U2SURP, NCKAP1, ITGB1, AGAP1, GALNT15, CAMSAP2, BRWD3, ANKRD27, RBL2, KCMF1,
POU2F1, ARFGEF1, NFIB, VWA8, SSB, DHX29, RARRES1, MUC5B, SBF2, PHYKPL, THRAP3, IMMP2L, ST8SIA4, CMIP, NCOA3, P4HA1, XRN2, UBE4A, THOC2, ATF5, FN1, CREB1, ZNF638, BLTP3B, PTPRM,
PATJ, SMAD2, CUX1, EVA1C, NECTIN2, PRTG, CLIP2, EPB41L1, H6PD, COL4A5, CMSS1, MRTFA, SRGAP1, FAM135A, GLG1, NUFIP2, DENND4C, SGPP1, ALDH3A2, PTGR1, SHLD2, SLC19A2, PLEKHA5, SLX4IP, OLA1,
PDE7B, MTFMT, ADD3, SH3RF1, CCNT1, LRBA, RNF145, SH3PXD2A, DLGAP4, FXN, FNBP4, PDE4D, WDR82, SETD5, ZZZ3, GOLM1, DIP2C, UBE4B, PHF21A, WWTR1, PDE1C, CCNYL1, BCAS3, CAMKMT, SUSD1,
XIAP, ALDH2, ABTB2, TGFBR2, ZNF280D, TNRC6B, MICAL3, LRPPRC, CHMP4B, RALGAPA2, YAP1, PTCD3, RPL35, HM13, GGA1, SLC38A2, MRPL13, MBD4, CERS6, TNS4, SEC11A, PDE7A, EHBP1, ZCCHC7, NTN4,
MEGF9, GTF2IRD1, KIF13A, MYO1D, CLMN, CMC2, MIA2, IGSF11, PMEPA1, PLCH1, FRK, ZNF618, CORO1B, EIF3E, LMBR1, GAPVD1, GOLPH3L, SLC39A11, ARHGAP5, TGFBR3, PRKCA, SLC35B4, CAPZA2, UTRN, CACNG8,
PPP1R12B, UGGT1, MACF1, TLN2, HNRNPA1, YY1, COL27A1, ERRFI1, DTNB, EMP2, SOS1, POLR3C, OTUD4, TLK2, PTPRJ, SPAG9, ZSWIM7, RTN3, FAM107B, SREBF1, TMEM120B, ZSWIM6, RNF43, LYPLA1, FANCI,
PHLPP2, ITGA3, SLC25A2, MARF1, MORF4L1, CSNK1A1, PRKD2, DYM, HIPK2, NRG1, ZKSCAN1, MYCBP2, IGFBP3, EEF2K, TSPAN14, DIS3L2, BDP1, BAZ2A, RRN3, CACNA1D, SSH1, VPS13B, GALNT14, ALDH1A1, NPAS2
